Organism: Homo sapiens
Source: Enrichr library Sciplex Drug Perturbation Signatures 2025
Set type: genes differentially expressed after treatment with a drug or compound
Resource: https://jaspar.elixir.no/

Up-regulated or higher (498):
ABHD11, ABL1, ABL2, ABR, ACTG1, ADISSP, AFDN, AGPAT2, AGPAT3, AGR2, AK1, AMZ1, ANKRD12, ANKRD23, ANKRD28, ANO6, ANP32A, AP2A1, APOD, APPBP2, ARF1, ARFGEF3, ARHGAP10, ARHGEF3, ARIH1,
ARPC2, ATP1A4, ATP2B1, ATP5F1D, ATP5MC2, ATXN1, ATXN7, AVL9, BCAS2, BMP7, BMPR1A, BSG, BUD23, CA12, CABLES1, CALM1, CALM2, CAMKK2, CAP1, CAPNS1, CARM1, CBFA2T2, CBFA2T3, CBX1, CCT3,
CCT5, CCT7, CD63, CD81, CDC42BPB, CDPF1, CDSN, CDV3, CENPP, CFDP1, CHD4, CHMP1A, CHN1, CLASP1, CLDN3, CMSS1, CNDP2, CNIH1, CNOT10, CNPY2, COL4A5, COPE, CORO1B, COXFA4, CSDE1,
CST3, CTTN, CUL1, CUX1, CXXC5, CYBC1, DAND5, DCAF5, DCTPP1, DDB1, DDX56, DGAT1, DHX40, DIP2C, DIS3L, DLG5, DLGAP3, DNAJA1, DNAJC2, DNMT1, DPP8, ECHDC2, ECI1, EEF1A2, EEF2,
EEF2K, EFCAB14, EFTUD2, EGLN1, EHBP1, EIF2AK3, EIF4A3, EIF5, ELOF1, ELP2, EMC1, ENOSF1, ERBB4, ERC2, ERMP1, ETF1, ETFA, EXT1, FAF1, FAM120A, FANCI, FAU, FBXL18, FKBP15, FKBP1A,
FKBP4, FLYWCH1, FOXK1, FOXO3, GAN, GAPDH, GCC2, GDI2, GFOD1, GFUS, GLCCI1, GNB2, GNPDA1, GPATCH2, GPER1, GPHN, GRB2, GSE1, GSTK1, GSTM3, H2AJ, H2AZ1, H3-3B, HAGH, HEATR6,
HELZ2, HERC4, HNRNPC, HNRNPUL1, HRNR, HS6ST3, HSD17B4, HSH2D, HSPA4L, HSPA8, HSPB1, HSPH1, IGBP1, IGFBP4, INO80, INO80D, INTS1, IQSEC1, IVD, KHSRP, KIAA0319L, KIFBP, KLHL20, KRT18, KRT19,
KRT8, KRT80, KTN1, LDLRAD4, LGALS3, LMBRD1, LRRFIP2, LSG1, LTO1, LUZP1, MAP3K20, MAP3K3, MAP4, MAP7, MAPK6, MARCHF6, MARK2, MARVELD2, MAST2, MAVS, MB21D2, MCRS1, MDN1, MED15, MLPH,
MMAB, MNT, MNX1, MORF4L1, MPRIP, MRPL13, MRPL30, MRPL9, MSH3, MSI2, MSL2, MTDH, MUC1, MYBBP1A, MYCBP2, MYL12A, MYL6, MYO19, MYO1D, MYO1E, MYO6, MZT2B, NAA50, NAP1L1, NBAS,
NCOA3, NDUFAF6, NEBL, NECAB1, NFATC2, NINJ1, NINL, NMRAL1, NOL10, NOP58, NPLOC4, NRIP1, NSD1, NSD2, NT5C3A, NUP155, OGDH, P3H4, P4HB, PA2G4, PAFAH1B1, PAN3, PARG, PARK7, PARP14,
PATJ, PCDH7, PCED1B, PCNX1, PDS5A, PDZRN3, PFDN4, PFN1, PHC3, PHGDH, PHIP, PHLPP2, PIGL, PIK3CB, PITRM1, PKM, PKN2, PLA2G12A, PLCB1, POLE2, POLR1B, POLR1D, POTEF, POU2F1, PPDPF,
PPIA, PPM1D, PPP1CB, PPP1R12C, PPP1R13B, PRCC, PRDX5, PRICKLE2, PRKAR2A, PRR14L, PRRC2C, PSMA3, PSMA7, PSMD12, PSMD2, PSMD6, PSMF1, PTBP1, PTGES3, PTP4A2, PTPN11, PTPN13, PTPRA, RAB1A, RAB21,
RAB7A, RABGAP1L, RACK1, RAD23B, RAD51C, RALGAPA2, RANBP17, RARS1, RARS2, RASGRP1, RBFOX2, RBM6, RBPJ, RFT1, RHOBTB3, RNASE1, RNF216, RNPS1, ROBO1, RPL10A, RPL11, RPL13A, RPL15, RPL19, RPL28,
RPL30, RPL31, RPL37, RPL37A, RPL38, RPL4, RPL7, RPL7A, RPL8, RPLP0, RPLP1, RPN1, RPN2, RPS10, RPS11, RPS12, RPS14, RPS15, RPS16, RPS19, RPS2, RPS21, RPS27, RPS27A, RPS29,
RPS3, RPS3A, RPS5, RPS6KB1, RPS6KC1, RPS7, RPSA, RSBN1, RSL24D1, RUVBL2, S100A10, S100A11, SAFB2, SAMD12, SAP18, SCAF1, SCCPDH, SCRN1, SDK1, SEC11A, SEC16A, SEC61A1, SEMA3C, SERBP1, SERINC5,
SERPINA2, SESN1, SET, SETDB1, SF3B2, SFXN1, SFXN2, SH3BP5, SH3D19, SH3KBP1, SHLD2, SIPA1L3, SLC12A2, SLC19A1, SLC25A1, SLC25A36, SLC31A1, SLC39A6, SLMAP, SLX4IP, SMC6, SMIM44, SMIM7, SMURF2, SMYD3,
SNRPB, SNTB2, SNX27, SPATA2L, SPATS2, SPATS2L, SPRED2, SSH1, STARD10, STAT1, STC2, STIP1, STK24, STK26, STX8, SUPT3H, SVIL, SYAP1, SYTL2, TAF1B, TAF2, TANC1, TAOK1, TAPBP, TASP1,
TBC1D5, TBC1D9B, TCAIM, TGOLN2, THEM4, THOC7, TM7SF2, TMEM150C, TMEM33, TMEM65, TMSB10, TMTC2, TNRC6C, TP53, TPD52, TPD52L1, TRNT1, TRPC4AP, TSEN2, TTC3, TTC7A, TUBA1C, TXNRD1, TYW1, UBA52,
UBAP2, UBE2E1, UBE2G2, UBE2O, UBE2R2, UBE3C, UBL4A, UBXN4, UGCG, UGDH, UQCC1, URM1, USP15, USP48, UTP20, VAMP8, VAV3, VDAC1, VEZF1, VGLL4, VPS13A, VPS13C, VPS72, VRK1, WAPL,
WDR83OS, WWOX, WWTR1, XBP1, XIAP, XRCC5, XXYLT1, YTHDF1, YY1AP1, ZC3H15, ZCCHC7, ZFR, ZKSCAN1, ZMYM4, ZMYND8, ZNF106, ZNF124, ZNF609, ZNF730, ZNF804B, ZNHIT1, ZNRF3, ZRANB3

Down-regulated or lower (500):
VMP1 CDC25C TMEM184A ADD1 SMARCA4 MBTD1 CAMKMT XPO1 PTGES2 CDC42SE2 DLC1 SSH2 TRPS1 UBTF SYT10 CNKSR3 PRPF6 ERBB3 PIP4K2A NALF1 RMND5B PUM2 ABCC3 TUBGCP2 PBX3
EVL ATP6AP1 PIK3C2B MCU CCSER1 POLK RDX METAP2 SUMF2 SYNGR2 SOS2 DCDC2 ZDHHC14 PARD3 WDR70 MGMT ADAM10 CCDC125 DSG2 PCYOX1 IGF1R TMPRSS4 LITAF HMMR MCCC1
PPP2R5E HSP90AA1 R3HDM2 ILF2 BCAS4 PTK2 MTRFR TAF4 JUP KPNA4 WWP1 VIRMA CLTC FLNA SH3RF1 RFWD3 ADIPOR2 MAP3K1 TRIP11 NHSL1 CCSER2 ABHD2 ITPR2 ARMC9 CEP350
GAS2L3 MAP2K5 PHAX FLOT1 NUCKS1 TMED9 CCDC170 SERINC3 CDKAL1 FGF13 DLG1 MACC1 GSK3B ARID4B ZDHHC20 TPM4 LOC112694756 LIN52 SKAP2 NAALADL2 SENP5 TCF7L2 PTPRJ GALK2 SHANK2
UNK RSF1 CCNT1 PCNT TRIO CMIP BRI3BP KDM7A CTSD STARD13 NIN SIDT1 ACTN4 SIPA1L1 COP1 VTA1 MAPK9 UBE2E2 MYO9A FOXP1 SMC4 EMP2 KIF21A MYO9B TPR
ZNF652 SLF2 DPEP2 LRBA ORC5 PIKFYVE WASHC5 MBOAT1 XPO7 USP24 PPM1H GPC6 SNX4 SCUBE2 PARD6B MAGI3 UEVLD MED13 HIF1A TMEM117 BRWD1 SEPTIN9 SEC63 PCGF6 SKI
PHACTR2 NCAM2 RBM41 SPNS1 GPATCH8 ADAR ADCY1 ARL3 KIAA0586 DHTKD1 GPR137C TMBIM6 RAB1B DIP2A ZNF292 SUMF1 DENND4C PICALM GSPT1 SPTSSB ARHGAP11B TUBB VPS8 IPO9 SCLT1
PTPN3 BRIP1 ZNF277 SAMD8 SLC37A4 KMT2A GPBP1 TFF1 AKAP9 CDK6 SLC39A11 SGMS1 MACROD1 SLC30A9 TM7SF3 RBL1 RAB10 MECP2 SFPQ SQLE SMC5 RTF2 SECISBP2L BOD1L1 IQANK1
EZH1 SPAG9 SLC25A25 CADM1 GFRA1 ZFYVE21 KANSL1 SNX6 TMEM258 CERS6 TRPM7 ASAP1 TMEM164 LARGE1 PREX1 DEPTOR HNRNPA1 ZC3H18 HIVEP1 SLC19A2 IRAK1 N4BP2L2 ATG2B ADPGK VCL
MGA RAI1 NVL CHD6 SACK1B TAOK2 SFTPA2 TLK2 ALPK1 KDM2B SERINC1 PRLR MPHOSPH9 MRPS27 FAM219A PRR11 DHDDS AGO3 PRKCI FANCD2 ARID4A CEMIP2 NEDD4L RAPH1 MACROD2
DNAJC1 RCOR1 KIAA1671 APMAP PPCDC GTF3C2 EPHA6 STRBP APBB2 STK39 PITPNC1 AKAP13 CYRIB ARL15 BTBD9 GRTP1 ARHGAP5 COPB1 PDE6D JMJD1C RPS25 AP1S1 CACNG4 MYB CRYBG1
TRIP12 GNGT1 JARID2 FRYL GNPTAB CACUL1 PTBP2 UBAC2 EEIG2 GLG1 RTN4RL1 DMGDH PTPRK NCOA1 ZFP36L2 BTAF1 CLIP1 FAM20B DIAPH2 CENPF CKAP5 HACD3 ASPM CD9 TGFB2
CSNK1A1 ATRNL1 ANXA4 ZNF217 RNF38 HEXB ITPK1 GREB1 PEAK1 HMCN1 RNASEH2A TMEM43 PHF20 MBTPS1 PRRC2A CPT1A SULF2 GNA14 TANC2 SNX29 CDK13 MARK3 GARRE1 CYB561 ERH
SLC25A29 UQCRC1 RMND1 STK38 ITPRID2 RSRC1 SCFD1 RCC2 CLDN7 NUP58 SCD MAP3K2 HIBCH CHCHD3 COG5 DSPP FDPS NSMCE2 ITGB1 MYO5C ERN1 ESPN NECTIN2 TMED3 TNPO2
IDE ATXN2 PACS1 ATXN7L1 LCOR PTPN18 FER TBC1D9 PLOD2 TNRC18 NR2F2 RAB22A RGS6 TMEM209 ASXL2 ZNF718 SH3GLB2 RAD51B AHNAK GNAQ MYBL1 ACSL3 MEF2A ESRP1 MTCL2
RTN3 PCLO UBB PABPC1 MED13L DLGAP5 PAICS ZSWIM5 SLC4A10 BARD1 ATAD2 HIVEP2 TPX2 TRAP1 CSE1L RC3H2 CARMIL1 MPHOSPH8 ALCAM VPS41 NOS1AP BCL2 DOCK1 PRPSAP1 PITPNB
XRCC6 ALG8 SIL1 CRTC1 HM13 KIF14 TJP1 TMEM161B PLXDC2 TMEM165 SCN8A SIK3 CRY1 AMFR TNRC6B HS3ST3A1 TLE1 LDLR ADAMTS19 CASZ1 SPPL2A TRAPPC13 UBL3 PCNX4 CHD9
SLIRP IGSF1 SNRNP70 GALC ANKS1B SCAF11 SBF2 BRCA2 MKI67 VAC14 INTS2 GOLGA3 EMCN PI4KA PAWR AHCYL2 SRGAP1 SCAF8 CHSY1 CFAP44 ENSA RAB3GAP2 EIF4E LPGAT1 ULK2
RBM39 ATMIN DSCAM GTF2IRD1 NRG3 KIAA1217 KIF4A CD276 MYH9 RPS9 HELZ EPHA4 FZR1 WSB1 NRDC LATS1 NCOR1 SMARCA2 MARK4 GNB1 PRRC2B UBA6 DNM2 CAMTA1 INPP4B
CENPE VAV2 ZNF260 CKAP4 LY6E WDPCP HECW2 HACD2 SKIL BCAS3 USP6NL ESR1 NRCAM MRTFA COX4I1 OSBPL9 FLNB DNAAF9 SOD2 SKA2 TBC1D32 EFR3A EXOC6B FXYD3 PPIB

Gene list: MCF7 RESVERATROL 1ΜM 24H
